Organism: Homo sapiens
Source: Enrichr library LINCS L1000 Chem Pert
Set type: genes differentially expressed after treatment with a drug or compound
Resource: https://clue.io/

Up-regulated or higher (115):
ABCA8, AKAP12, AKAP13, ALDH1A1, ALDH1A3, AMFR, ANXA1, APOD, ARPP19, ATF3, ATP1B1, ATP2C1, ATP6V0B, BBX, BRD2, C3orf52, CD14, CD163, CD52, CDKN1A, CFLAR, CLIC5, CRISPLD2, CST3, CSTA,
CTSB, CTSZ, CXCL8, DUSP6, EGR2, EMP1, FABP4, FCGR2A, FGFR1, FSCN1, G0S2, GADD45B, GAS7, GATAD2A, GPRC5A, GSN, H1-2, H2AC6, H2BC12, H2BC12L, H2BC21, H2BC5, H2BC7, H2BC8, HES1,
HOXB6, HOXB7, HPRT1, HSPA1A, ID2, IDS, IER3, IL1RN, IL7R, INSM1, ITPR1, JAG1, KLF10, KLK10, KLK6, KRT14, KRT23, KRT5, LAPTM5, LCK, LCN2, LEF1, LIMS1, LTF, MAFF,
MAPRE2, MMP7, MSX1, NTRK2, OLFM4, PFKFB3, PLA2G15, PLEKHB2, PPM1B, PRKAR2B, PRNP, QSOX1, RAB11FIP1, RGCC, RNASE1, RNF11, RUNX3, S100A2, S100A4, SAT1, SECISBP2L, SERPINA3, SFN, SGK1, SLC35F2,
SPARCL1, STK10, STK17A, STK39, TGFB1, TGFBR2, TIMP1, TM4SF1, TSPAN13, TUBA1A, TUBB2A, TXNIP, TYROBP, UGDH, YBX3

Down-regulated or lower (82):
- ABCB6 (ATP binding cassette subfamily B member 6 (LAN blood group))
- ABCC6 (ATP binding cassette subfamily C member 6)
- ABCG2 (ATP binding cassette subfamily G member 2 (JR blood group))
- ACOX2 (acyl-CoA oxidase 2)
- ADH6 (alcohol dehydrogenase 6 (class V))
- AFP (alpha fetoprotein)
- AGT (angiotensinogen)
- AHSG (alpha 2-HS glycoprotein)
- AKR1C1 (aldo-keto reductase family 1 member C1)
- AKR1C2 (aldo-keto reductase family 1 member C2)
- ALDH6A1 (aldehyde dehydrogenase 6 family member A1)
- ALG8 (ALG8 alpha-1,3-glucosyltransferase)
- APOA1 (apolipoprotein A1)
- APOA2 (apolipoprotein A2)
- APOB (apolipoprotein B)
- APOC3 (apolipoprotein C3)
- APOM (apolipoprotein M)
- BBOX1 (gamma-butyrobetaine hydroxylase 1)
- BPHL (biphenyl hydrolase like)
- BRCA1 (BRCA1 DNA repair associated)
- C5 (complement C5)
- C6orf62 (chromosome 6 open reading frame 62)
- CBS (cystathionine beta-synthase)
- CD24 (CD24 molecule)
- CEBPA (CCAAT enhancer binding protein alpha)
- CLGN (calmegin)
- CPS1 (carbamoyl-phosphate synthase 1)
- CXCL10 (C-X-C motif chemokine ligand 10)
- DDC (dopa decarboxylase)
- DHCR7 (7-dehydrocholesterol reductase)
- DMD (dystrophin)
- DNPH1 (2'-deoxynucleoside 5'-phosphate N-hydrolase 1)
- EBP (EBP cholestenol delta-isomerase)
- FABP1 (fatty acid binding protein 1)
- FADS1 (fatty acid desaturase 1)
- FADS2 (fatty acid desaturase 2)
- FGL1 (fibrinogen like 1)
- GALE (UDP-galactose-4-epimerase)
- GAMT (guanidinoacetate N-methyltransferase)
- GCDH (glutaryl-CoA dehydrogenase)
- GDPD5 (glycerophosphodiester phosphodiesterase domain containing 5)
- GINS1 (GINS complex subunit 1)
- GLDC (glycine decarboxylase)
- GSTA4 (glutathione S-transferase alpha 4)
- GSTZ1 (glutathione S-transferase zeta 1)
- HACD1 (3-hydroxyacyl-CoA dehydratase 1)
- HLA-DQA1 (major histocompatibility complex, class II, DQ alpha 1)
- HMGCS2 (3-hydroxy-3-methylglutaryl-CoA synthase 2)
- HSPD1 (heat shock protein family D (Hsp60) member 1)
- IMPA2 (inositol monophosphatase 2)
- IMPDH2 (inosine monophosphate dehydrogenase 2)
- KCNJ15 (potassium inwardly rectifying channel subfamily J member 15)
- KCNJ16 (potassium inwardly rectifying channel subfamily J member 16)
- KRCC1 (lysine rich coiled-coil 1)
- KRT7 (keratin 7)
- MRPL12 (mitochondrial ribosomal protein L12)
- MRPS16 (mitochondrial ribosomal protein S16)
- MSLN (mesothelin)
- NIPSNAP1 (nipsnap homolog 1)
- NME4 (NME/NM23 nucleoside diphosphate kinase 4)
- NREP (neuronal regeneration related protein)
- NUPR1 (nuclear protein 1, transcriptional regulator)
- PAH (phenylalanine hydroxylase)
- PCK2 (phosphoenolpyruvate carboxykinase 2, mitochondrial)
- PIPOX (pipecolic acid and sarcosine oxidase)
- PLEKHA5 (pleckstrin homology domain containing A5)
- PNMA2 (PNMA family member 2)
- PTP4A1 (protein tyrosine phosphatase 4A1)
- PXMP2 (peroxisomal membrane protein 2)
- RBKS (ribokinase)
- RFC5 (replication factor C subunit 5)
- RIDA (reactive intermediate imine deaminase A)
- SFRP1 (secreted frizzled related protein 1)
- SLC27A2 (solute carrier family 27 member 2)
- SMAD1 (SMAD family member 1)
- SPART (spartin)
- SRSF1 (serine and arginine rich splicing factor 1)
- TCFL5 (transcription factor like 5)
- TMEM97 (transmembrane protein 97)
- TOM1L1 (target of myb1 like 1 membrane trafficking protein)
- UGT2B28 (UDP glucuronosyltransferase family 2 member B28)
- VEGFA (vascular endothelial growth factor A)

Set: LJP005 HEPG2 24H-WZ-3105-0.12
